# MAP4

Organism: Homo sapiens
Source: Harmonizome dataset LINCS L1000 CMAP CRISPR Knockout Consensus Signatures
Set type: gene perturbation
Association: gene-gene associations by differential expression of gene A following perturbation of gene B
Measurement: gene expression by L1000 assay

microtubule-associated protein 4. The protein encoded by this gene is a major non-neuronal microtubule-associated protein. This protein contains a domain similar to the microtubule-binding domains of neuronal microtubule-associated protein (MAP2) and microtubule-associated protein tau (MAPT/TAU). This protein promotes microtubule assembly, and has been shown to counteract destabilization of interphase microtubule catastrophe promotion. Cyclin B was found to interact with this protein, which targets cell division cycle 2 (CDC2) kinase to microtubules. The phosphorylation of this protein affects microtubule properties and cell cycle progression. Multiple transcript variants encoding different isoforms have been found for this gene. [provided by RefSeq, Aug 2008] (NCBI Entrez Gene Database, 4134)

Increased expression (250):
ADI1, RPS4Y1, ANXA3, SCGB2A1, GATA6, ALDH1A3, PLAT, COL4A5, AOC1, KLK11, DSP, NVL, TFF1, GREB1, SERPINB2, LCN2, PAK1, CDCA4, SCGB1D2, HOXB6, ZNF589, MLPH, TOX3, NUSAP1, KDM5D,
RB1, STXBP6, SLC47A1, LCP1, HMGB2, MYB, GUSBP3, ESR1, HSD11B2, HSPA2, EIF1AY, MDK, TCF21, SORD, PKP2, HOXB2, ALDH1A2, ASRGL1, NEFH, ERAP2, PHLDA2, FLNA, PCNA, C7, EHF,
MEIS1, AOX1, ACP3, PDZRN3, ATP10B, ABHD4, S100A9, PYCARD, MATN2, EYA2, CDS1, OLFM4, IVNS1ABP, B3GNT2, SERPINB1, TPM4, IGFBP2, NPR3, SHTN1, ESRP1, LPXN, KLK10, KLK8, ITGA4, MEIS2,
NQO1, FERMT1, ARID4A, TCN1, LAMP5, FXYD3, BST2, MYRF, ZSCAN31, STON1, SERPINA5, MMP12, TYMS, LGR5, CHN2, BPHL, WLS, LMCD1, SERPINB6, OXA1L, SLC44A4, XK, GCA, MYCL, S100A7,
GAS1, GUCY2C, WNT5A, LY86, HLA-DRA, CASP1, KLHL23, S100A14, KCTD12, LGALS3BP, DHRS3, ADAMTS1, ACTA2, MAL, VLDLR, DEGS1, TPM2, CLDN8, MS4A4A, ADM, COL4A6, PRDX2, FST, AAMDC, SEMA3C,
DEFB1, PIP5K1B, SLC39A4, GALNT12, F2RL1, CTSC, DACH1, EFEMP1, PDGFRA, PODXL, MS4A6A, TGFBR3, OSR2, COLEC11, GREM1, TFF3, SCNN1A, CPVL, IFI27, STXBP2, EMP3, CD99, KLK7, DCK, ADCY7,
CX3CR1, USP9Y, ACKR3, SH3YL1, JCHAIN, CAPN3, ADA, SIDT1, LGALS1, ALAD, AHNAK2, SPART, S100A12, EPCAM, IKZF1, PALLD, SFRP1, FZD3, KLK6, HPRT1, VCAN, SORL1, CALB1, SOX17, NMU,
AMIGO2, PRKCQ, PLCB4, S100A10, CDC42EP3, ZNF426, GALC, DDX3Y, SRPX, H2AC25, TMPRSS4, EPHB2, EEF1D, HSD11B1, H2BC5, ALOX5AP, MCAM, THBS1, ZNF185, ODC1, IL10RB, CLNS1A, NUBPL, RNASE6, ROBO1,
PNMA8A, MAP2K6, SPATA7, GATM, HBB, AK4, H2AC6, DAAM1, SERPINE2, GPX1, RAB25, CLEC11A, TFAP2C, SDC1, ARCN1, CFI, NSG1, HSDL2, EPB41L4B, TBX3, RARRES1, LYN, ATP2A3, H1-10, FOXL2,
TP53I3, PTGIS, FCN1, FBP1, IER2, SEMA3B, S100A8, TMEM63A, SNX17, TNNT1, VANGL1, SGMS1, ECI2, LEFTY1, ST6GALNAC2, GJA1, VSNL1, CERS6, HOXB5, NPEPL1, SCGB2A2, DMXL1, CRABP2, NREP, LMNB1

Decreased expression (250):
CHP1, NFKBIE, MEF2C, A2M, SIRT3, CHI3L1, NTRK2, ID1, TLCD3A, CXCL13, MGP, ASPN, GAL, NNMT, DNAJA3, UCHL1, TSPYL5, ADGRF5, BEX3, CBX6, XIC, STEAP3, GRIA2, SCGN, PCDH9,
PLXND1, HOPX, BEX1, FKBP11, LDB2, TXNDC9, HSD17B2, SLC38A1, ADGRG2, AKR1C1, TLR4, SPINK2, MICAL2, MRTFB, SNAP25, LMO3, POSTN, SPRED2, ABHD6, MET, THBS4, KRT17, GARS1, SLPI, BMP2,
COL2A1, OLFM1, SEC14L1, CP, PLS3, ALDH1A1, SPINK1, FGFR1, GNAS, HYOU1, BGN, FAM3C, IL32, RTN1, AKR1C2, YTHDF1, POU2AF1, CYP1B1, FOXG1, DYNLL1, XYLT1, ERG, NFATC1, SORBS2, TMED5,
PPP1R3C, GSN, MMP7, FUCA1, PPP1R1A, TM4SF4, EIF5B, RASGRP3, CLU, MT1M, ARMCX3, HSPA1A, TNFAIP6, LOC283683, PCDH17, GMFG, HMGCS2, CSRP3, MMP9, DCLK1, CA2, SEC63, SYN1, OLFML2B, NMNAT2,
ZBTB16, GAREM1, FGA, SMARCC2, SCRG1, ACP2, FASN, KMO, WEE1, CX3CL1, JAKMIP2, CNN3, APOD, PMM2, SDC2, CRMP1, MGRN1, IL13RA2, IGFBP4, ENPP1, MXRA7, CBS, RBPMS, CALCRL, FN1,
DYNC1LI2, GALNT1, TCF4, CTSE, USP47, CHI3L2, ABHD2, CPA3, PFN2, CLEC2B, FABP7, WDR19, MEOX2, GPX4, ITGBL1, EIF5A, SYNE1, GNA11, PELI1, SLC75A1, ELN, BCAP31, SEZ6L2, MGLL, AIM2,
PRR14, TM2D3, PRR7, CADM1, NFE2L1, SLC29A1, PPIB, EGR2, PAX5, KRAS, PRKD3, SUSD5, PIK3C2A, GUSB, RAB13, ITGA10, ORM1, NPTXR, TBL1X, APOBEC3B, ELL2, B4GALT1, EMP1, SOX11, PCDHGA3,
PTN, PLEKHM1, PPIF, GCC2, RFTN1, MIA, RGL1, DNAJC3, SCN3A, NFAT5, TESC, NRGN, SGCG, PGD, LY6E, EHHADH, AMDHD2, HMGN3, RETREG1, RGS5, TCEAL9, TM4SF1, VPS4B, VCAM1, CCL4,
MAFB, SOD3, TSPAN7, PFKFB3, FABP4, SFTPC, CSTB, ABLIM3, EDNRB, GOLIM4, ELMO1, TNK2, NEFM, NPC1, SLC25A22, GABBR2, PCSK1, SLC35G2, TFF2, RRAS2, MYBPC1, CES1, NRN1, GSPT2, TP63,
ID3, FGF14, EPAS1, ICAM2, LMNA, MELK, ABCA3, CDIPT, TRAF3, ANGPT2, SIGLEC15, GOLM1, SDF2L1, ANGPTL4, GEM, TIMP3, PIGG, PPP4R1, SCARB2, ZNF281, DUSP5, NFIC, CYP26B1, NFIB, RXRA

Link: https://ncbi.nlm.nih.gov/gene/4134
